LJP005 MCF10A 24H-BYL719-10
Homo sapiens, Enrichr library LINCS L1000 Chem Pert

Set type: genes differentially expressed after treatment with a drug or compound
Resource: https://clue.io/

Up-regulated or higher (74):
- PTK2 (protein tyrosine kinase 2)
- KLF4 (KLF transcription factor 4)
- CYP4B1 (cytochrome P450 family 4 subfamily B member 1)
- ERBB2 (erb-b2 receptor tyrosine kinase 2)
- WDR45 (WD repeat domain 45)
- CD9 (CD9 molecule)
- BASP1 (brain abundant membrane attached signal protein 1)
- LTBP1 (latent transforming growth factor beta binding protein 1)
- EFEMP1 (EGF-like fibulin extracellular matrix protein 1)
- HSPB8 (heat shock protein family B (small) member 8)
- STON1 (stonin 1)
- CTBP2 (C-terminal binding protein 2)
- DEPP1 (DEPP autophagy regulator 1)
- RIOK3 (RIO kinase 3)
- LDOC1 (LDOC1 regulator of NFKB signaling)
- ADIRF (adipogenesis regulatory factor)
- PAWR (pro-apoptotic WT1 regulator)
- CITED2 (Cbp/p300 interacting transactivator with ED-rich tail 2)
- STC1 (stanniocalcin 1)
- CPA3 (carboxypeptidase A3)
- TCEAL4 (transcription elongation factor A like 4)
- MAOA (monoamine oxidase A)
- PBX1 (PBX homeobox 1)
- TSC22D3 (TSC22 domain family member 3)
- PXDN (peroxidasin)
- TARP (TCR gamma alternate reading frame protein)
- C14orf132 (chromosome 14 open reading frame 132)
- TCEAL1 (transcription elongation factor A like 1)
- GSDMB (gasdermin B)
- VEGFA (vascular endothelial growth factor A)
- SOX4 (SRY-box transcription factor 4)
- ITGAV (integrin subunit alpha V)
- PLPP3 (phospholipid phosphatase 3)
- CYFIP2 (cytoplasmic FMR1 interacting protein 2)
- MXI1 (MAX interactor 1, dimerization protein)
- DIAPH2 (diaphanous related formin 2)
- FBLN1 (fibulin 1)
- P4HTM (prolyl 4-hydroxylase, transmembrane)
- HLA-DQA1 (major histocompatibility complex, class II, DQ alpha 1)
- TPM1 (tropomyosin 1)
- CD44 (CD44 molecule (IN blood group))
- KCNMA1 (potassium calcium-activated channel subfamily M alpha 1)
- GADD45B (growth arrest and DNA damage inducible beta)
- SPOCK1 (SPARC (osteonectin), cwcv and kazal like domains proteoglycan 1)
- MYB (MYB proto-oncogene, transcription factor)
- HMGB3 (high mobility group box 3)
- NAV2 (neuron navigator 2)
- PRTN3 (proteinase 3)
- FXYD3 (FXYD domain containing ion transport regulator 3)
- CCNG2 (cyclin G2)
- FOSB (FosB proto-oncogene, AP-1 transcription factor subunit)
- VCAN (versican)
- SLC16A2 (solute carrier family 16 member 2)
- IL1B (interleukin 1 beta)
- SULF1 (sulfatase 1)
- CDH1 (cadherin 1)
- SYNE2 (spectrin repeat containing nuclear envelope protein 2)
- CALCOCO1 (calcium binding and coiled-coil domain 1)
- RNF128 (ring finger protein 128)
- NUPR1 (nuclear protein 1, transcriptional regulator)
- OPN3 (opsin 3)
- SMPDL3A (sphingomyelin phosphodiesterase acid like 3A)
- CREBL2 (cAMP responsive element binding protein like 2)
- PBXIP1 (PBX homeobox interacting protein 1)
- LXN (latexin)
- TAGLN (transgelin)
- IGF1R (insulin like growth factor 1 receptor)
- GADD45A (growth arrest and DNA damage inducible alpha)
- CD24 (CD24 molecule)
- MSMB (microseminoprotein beta)
- RARRES1 (retinoic acid receptor responder 1)
- SMAD3 (SMAD family member 3)
- MME (membrane metalloendopeptidase)
- UCHL1 (ubiquitin C-terminal hydrolase L1)

Down-regulated or lower (43):
- HMGCS1 (3-hydroxy-3-methylglutaryl-CoA synthase 1)
- MAPKAPK3 (MAPK activated protein kinase 3)
- TACC3 (transforming acidic coiled-coil containing protein 3)
- ELAVL1 (ELAV like RNA binding protein 1)
- SRM (spermidine synthase)
- RAC2 (Rac family small GTPase 2)
- IFRD2 (interferon related developmental regulator 2)
- H4C3 (H4 clustered histone 3)
- SOBP (sine oculis binding protein homolog)
- NAV3 (neuron navigator 3)
- EIF5 (eukaryotic translation initiation factor 5)
- PLEKHM1 (pleckstrin homology and RUN domain containing M1)
- LAMP5 (lysosome associated membrane protein 5)
- DHRS2 (dehydrogenase/reductase 2)
- IFI44 (interferon induced protein 44)
- SNAP25 (synaptosome associated protein 25)
- PTBP1 (polypyrimidine tract binding protein 1)
- RPS11 (ribosomal protein S11)
- MSX1 (msh homeobox 1)
- S100B (S100 calcium binding protein B)
- TLE1 (TLE family member 1, transcriptional corepressor)
- PPIF (peptidylprolyl isomerase F)
- MCL1 (MCL1 apoptosis regulator, BCL2 family member)
- S100A2 (S100 calcium binding protein A2)
- CDC25A (cell division cycle 25A)
- RPL38 (ribosomal protein L38)
- BST2 (bone marrow stromal cell antigen 2)
- ALDOA (aldolase, fructose-bisphosphate A)
- CCDC85B (coiled-coil domain containing 85B)
- PSAT1 (phosphoserine aminotransferase 1)
- STIP1 (stress induced phosphoprotein 1)
- FOSL1 (FOS like 1, AP-1 transcription factor subunit)
- SLPI (secretory leukocyte peptidase inhibitor)
- EIF4G1 (eukaryotic translation initiation factor 4 gamma 1)
- ATP1B1 (ATPase Na+/K+ transporting subunit beta 1)
- ENO1 (enolase 1)
- PRMT1 (protein arginine methyltransferase 1)
- BCAT1 (branched chain amino acid transaminase 1)
- CADM1 (cell adhesion molecule 1)
- BLMH (bleomycin hydrolase)
- PLK1 (polo like kinase 1)
- ARHGDIA (Rho GDP dissociation inhibitor alpha)
- HSPD1 (heat shock protein family D (Hsp60) member 1)
